BRD-A37704979_SB-203580_A375_24_h_0.04_um
Homo sapiens, Harmonizome dataset LINCS L1000 CMAP Signatures of Differentially Expressed Genes for Small Molecules

Set type: small molecule perturbation
Association: gene-small molecule associations by differential expression of gene following small molecule perturbation
Measurement: gene expression by L1000 assay

Increased expression (58):
- 1060P11.3
- ACKR3 (atypical chemokine receptor 3)
- ADAMTS5 (ADAM metallopeptidase with thrombospondin type 1 motif 5)
- APLP2 (amyloid beta precursor like protein 2)
- APOBEC3B (apolipoprotein B mRNA editing enzyme catalytic subunit 3B)
- ATF3 (activating transcription factor 3)
- CD93 (CD93 molecule)
- CDH1 (cadherin 1)
- CHI3L1 (chitinase 3 like 1)
- CLEC2B (C-type lectin domain family 2 member B)
- CLIC3 (CLIC family member 3)
- CLNS1A (chloride nucleotide-sensitive channel 1A)
- CMAHP (cytidine monophospho-N-acetylneuraminic acid hydroxylase, pseudogene)
- COL11A1 (collagen type XI alpha 1 chain)
- CRYAB (crystallin alpha B)
- CXCL10 (C-X-C motif chemokine ligand 10)
- DCN (decorin)
- DSP (desmoplakin)
- EED (embryonic ectoderm development)
- ESR1 (estrogen receptor 1)
- FBLN1 (fibulin 1)
- GBP1 (guanylate binding protein 1)
- GPNMB (glycoprotein nmb)
- GRIA2 (glutamate ionotropic receptor AMPA type subunit 2)
- H4C3 (H4 clustered histone 3)
- IDO1 (indoleamine 2,3-dioxygenase 1)
- IGFBP5 (insulin like growth factor binding protein 5)
- KLK5 (kallikrein related peptidase 5)
- KRT23 (keratin 23)
- MFAP5 (microfibril associated protein 5)
- MT1M (metallothionein 1M)
- MXRA5 (matrix remodeling associated 5)
- NUPR1 (nuclear protein 1, transcriptional regulator)
- P2RY14 (purinergic receptor P2Y14)
- PCP4 (Purkinje cell protein 4)
- PCSK1 (proprotein convertase subtilisin/kexin type 1)
- PDGFRA (platelet derived growth factor receptor alpha)
- PLPP1 (phospholipid phosphatase 1)
- PLS3 (plastin 3)
- POSTN (periostin)
- RCAN1 (regulator of calcineurin 1)
- REXO2 (RNA exonuclease 2)
- SASH1 (SAM and SH3 domain containing 1)
- SCGB1D2 (secretoglobin family 1D member 2)
- SCGB2A1 (secretoglobin family 2A member 1)
- SCGB2A2 (secretoglobin family 2A member 2)
- SERPINI1 (serpin family I member 1)
- SFRP4 (secreted frizzled related protein 4)
- SLC1A3 (solute carrier family 1 member 3)
- SLC26A2 (solute carrier family 26 member 2)
- SPARCL1 (SPARC like 1)
- TAF1D (TATA-box binding protein associated factor, RNA polymerase I subunit D)
- TMEM126B (transmembrane protein 126B)
- TMEM47 (transmembrane protein 47)
- TPD52L1 (TPD52 like 1)
- XIST (X inactive specific transcript)
- ZEB1 (zinc finger E-box binding homeobox 1)
- ZIC1 (Zic family zinc finger 1)

Decreased expression (44):
- ACP3 (acid phosphatase 3)
- ADORA2B (adenosine A2b receptor)
- ANXA10 (annexin A10)
- BHLHE41 (basic helix-loop-helix family member e41)
- C7 (complement C7)
- CD24 (CD24 molecule)
- CD52 (CD52 molecule)
- CLEC11A (C-type lectin domain containing 11A)
- COL1A2 (collagen type I alpha 2 chain)
- CX3CR1 (C-X3-C motif chemokine receptor 1)
- DLK1 (delta like non-canonical Notch ligand 1)
- ENC1 (ectodermal-neural cortex 1)
- F2RL1 (F2R like trypsin receptor 1)
- FLRT2 (fibronectin leucine rich transmembrane protein 2)
- FXYD5 (FXYD domain containing ion transport regulator 5)
- GALNT14 (polypeptide N-acetylgalactosaminyltransferase 14)
- GFPT2 (glutamine--fructose-6-phosphate transaminase 2)
- JAG1 (jagged canonical Notch ligand 1)
- LRRC17 (leucine rich repeat containing 17)
- MB (myoglobin)
- MYBPC1 (myosin binding protein C1)
- NEB (nebulin)
- NELL2 (neural EGFL like 2)
- NKX3-1 (NK3 homeobox 1)
- OLFM4 (olfactomedin 4)
- PHLDA1 (pleckstrin homology like domain family A member 1)
- PHLDA2 (pleckstrin homology like domain family A member 2)
- PNMA2 (PNMA family member 2)
- PROM1 (prominin 1)
- S100A9 (S100 calcium binding protein A9)
- SACS (sacsin molecular chaperone)
- SERPINE2 (serpin family E member 2)
- SHB (SH2 domain containing adaptor protein B)
- SLC16A3 (solute carrier family 16 member 3)
- SOX9 (SRY-box transcription factor 9)
- SPARC (secreted protein acidic and cysteine rich)
- STEAP3 (STEAP3 metalloreductase)
- TCN1 (transcobalamin 1)
- TFPI (tissue factor pathway inhibitor)
- TMC5 (transmembrane channel like 5)
- TRH (thyrotropin releasing hormone)
- TRIB2 (tribbles pseudokinase 2)
- VCAM1 (vascular cell adhesion molecule 1)
- WNT5A (Wnt family member 5A)
